Organism: Mus musculus
Source: Enrichr library RummaGEO DrugPerturbations 2025
Set type: genes differentially expressed after treatment with a drug or compound
Resource: https://rummageo.com/

Up-regulated or higher (444):
Hoxc4, Gdi2, Prxl2c, Kbtbd3, Lactb, Thumpd2, Spin4, Erlec1, Nt5c3, Hnrnpul1, Gon7, Ppp1cb, Snrpb2, Rpl23, Dcun1d5, Mbnl1, Ankra2, Nap1l5, Mapk1ip1l, Rbm12, Eif3f, Qki, Txndc9, Smu1, Vps4b,
Naa50, Ssb, Tbp, Trib2, Hsd17b12, Gabrg1, Abhd17c, Rcn2, Aga, Tfam, B3gnt5, Csgalnact2, Mbip, Pdk3, Arcn1, Taf7, Pdia3, Khsrp, Paip1, Rala, Ccdc43, Naa30, Pus3, Selenof, Bnip2,
Eya1, Gars1, Ap3m1, Frg1, Rab2a, Nras, Ralb, Snx18, Tram1, Cdkn1b, Cnep1r1, Septin10, Taf9b, Hspa13, Prmt3, Nabp2, Ddx10, Ikbip, Mplkip, Chrna4, Ro60, Nab1, Psmd11, Srp19, Cbll1,
Epcam, Syap1, Smad1, Gatm, Ergic2, Utp18, Inpp5f, Mphosph6, Tlk2, Slc41a2, Pak1ip1, Rrp15, Rrp8, Rb1, Yme1l1, Mospd1, Bccip, Prorp, Abcd3, Tac4, Ufm1, Tm9sf3, Stim2, Ptbp2, Nnt,
Tmf1, Krcc1, Ptp4a2, Stk32b, Smap1, Ggh, Tug1, Dctd, Prr35, Cbx3, Rbis, Gnai3, Ptrh2, Acadm, Fam220a, Stx12, Tbc1d15, Acbd5, Rwdd1, Csnk1g3, G6pc2, Hsf2, Rbm39, Erp44, Rbm18,
Gmcl1, Ubfd1, Septin2, Tbl1xr1, Cmtm6, Klf10, Pabpc1, Hnrnpll, Dcbld1, Gstcd, Tmx1, Stt3a, Cnih1, Mtmr2, Hccs, Plaa, Fundc1, Tapt1, Picalm, Eif5b, Snx4, Nek7, Ube2d2a, Atp11c, H3c13,
Psmc6, Tcea1, Scpep1, Pacc1, Gkap1, Nufip1, C1galt1, Slc31a1, Rad17, Apoc1, Tprkb, Tmem161b, Prpsap2, Rnf138, Vapa, Serp1, Smim30, Lrif1, Clcc1, Marveld1, Rsl24d1, Eif5a2, Lysmd3, Mier3, Fundc2,
Tmem167b, Ccdc196, Gatad1, Tmem263, Cep57, Rfesd, Rnft1, Msantd3, Rnf115, Ca6, Ccdc174, Polr1f, Nus1, Ccni, Snrnp27, Elovl4, Lypla1, Eif3m, Pura, Arpc5, Sh3gl3, Mtfr1, Btf3l4, Kdelr2, Psph,
Atg5, Ppp2r2d, Mob1b, Ssr1, Kif2a, Polh, RHCE, Gatad2a, Sh3bgrl, Rwdd4a, Igbp1, Cmpk1, Fbxo8, Asrgl1, Cript, Bpnt2, Brdt, Itgb1, Snx9, Gabrq, 4833439L19Rik, Tmed2, Cdc42, Cbfb, Rab14,
Anapc10, Fgfbp3, Oard1, Cpa2, Mtch2, Pde12, Trpt1, Morf4l2, Kcnip1, Lsm8, Gprasp3, Dld, Aasdhppt, Zdhhc2, Tmed10, Chmp5, Lrch2, Ormdl1, Rell1, Ammecr1, Mettl9, Tvp23b, Mthfd2l, Dnttip2, Btbd1,
Samtor, Dram2, Slc22a14, Vps36, Pabir2, Abcg2, Lrrc28, Dhcr7, Ube2d3, Tmem41b, Rap2c, Lrtm3, Dtd2, Rpl3, Smim15, Nfib, Cnot7, Rbm7, Cfl2, Tmem254, Tmem38b, Cct2, Tceanc, Cdv3, Tent2,
Mios, Tmed7, Rpl30, Rbm34, Dr1, Pex12, Egln1, Cyp51, Rab21, Spast, Smim7, Pex5l, Ccz1, Kras, Scp2, Asah1, Gast, Scfd1, Kctd5, Nsa2, Gorab, Vat1l, Idh1, Rps7, Selenok,
Nipsnap2, Pkn1, Ube2g1, Zbtb35, Tmem167, Inafm2, Fam3c, Asdurf, Ca8, Bzw1, Tmem59, Selenot, Ap3s1, Ppp6c, Ptp4a1, Nsun3, Sgpp1, Tespa1, Capza1, Golt1b, Rab5a, Tbca, Agpat5, Rnf2, Eif1ax,
Zcchc10, Ush2a, Snapc1, Neto2, Cox7a2l, Nup62cl, Zcchc9, Calu, Dynlt3, Mageh1, Rap1a, Gnpnat1, Elp4, Arf4, Pdcd10, Ap1m1, Aspn, Eif4g2, Yipf4, Nudcd2, Vamp3, Cd164, Rars2, Arfip1, Rlig1,
Rsl1d1, Zc4h2, Zfp24, Cisd2, Snx24, Nanos1, Rac1, Hnrnpa3, Eif2s2, Plppr1, Csde1, Sec23ip, Rab1a, Esco1, Rpl4, Ier3ip1, Ufc1, Pate1, Vma21, Csrp3, Rpl5, Exosc9, Ptdss1, Csnk2a1, Septin9,
C1d, Tm2d1, P4hb, Mmgt1, Galnt1, Mettl21a, Strap, F2r, Gtf2f2, Slc25a15, Ptgr3, KIAA1143, Fbxo3, Rps3a1, Thoc7, Phf7, Eif3e, Ifngr2, Dcun1d1, Svip, Rarres1, Lin7c, Slc71a2, Nqo2, Cibar1,
Ltv1, Zdhhc20, Spata6, Cops2, Gtf2h1, Slc35a5, Mzt1, Blzf1, Mospd2, Zfp2, Phtf2, Gtpbp10, Naa15, Manea, Armc10, Sec11a, Idi1, Plekhf2, Cnot6, Ppp4r2, Kcmf1, Ssr3, Ginm1, Dnajc10, Btg3,
Eef1a1, Adh7, Rab18, Ibsp, Orc2, Cln5, Abi2, Sdhaf3, Tafa4, Gng10, Tdg, Sap30, Klhl15, Rnaseh2b, Polr3gl, Memo1, Micu2, Lyn, Ppm1d

Gene list: GSE236815 1 V 0 PANOBINOSTAT MOUSE
Study: GSE236815
